# 24hr caffeine

Organism: Rattus norvegicus
Source: Enrichr library TG GATES 2020
Set type: genes differentially expressed in rat or human cells and tissues after a compound
Resource: https://toxico.nibiohn.go.jp/english/

Genes (353):
Acaca, Ackr3, Acly, Adcy2, Adipor2, Afap1l2, Akap7, Akr1c1, Anapc2, Ankrd54, Ap1s2, Arhgap11a, Arhgef26, Arrdc3, Aspa, Tat, Atg7, Atp1b1, Atp6v0e2, Atxn7l2, Aurka, Aurkb, Baiap2l1, BCL2A1A, Bcl6b,
Birc5, Btg2, Bub1, Ca2, Castor2, Cbarp, Cby1, Ccdc127, Ccdc66, Ccdc92, Ccl4, Ccna2, Ccnb1, Ccnb2, Cdc20, Cdca3, Cdkn2aip, Cdkn3, Cebpd, Cenpf, Cenpn, Cgn, Chac1, Chic1, Chpf2,
Chrna7, Colq, Cnpl, Coa5, Col5a2, Cpne7, Cpsf6, Crem, Cry2, Csnk2a2, Cstpp1, Ctdspl, Ctps1, Cux2, Cyfip2, Cyp7a1, Dapk1, Dcaf8, Ddx39b, Dhx58, Dixdc1, Dlg3, Dlg5, Dock6, Dtx4,
Dusp6, Ech1, Ect2, Edem1, Eef2k, Eid2, Eif2ak2, Eif5b, Elovl6, Ercc8, Eri2, Etv5, Evi2b, Evl, Extl2, Faap20, Fabp5, Fam13a, Fam180a, Fam222a, Fancd2, Fasn, Fcgr3a, Fgf21, Filip1l,
Fosl1, Foxk1, Foxo1, Foxo3, Fyb1, Gbp2, Gca, Gck, Gemin4, Gga2, Ggt5, Gja4, Gna14, Gpam, Gpm6a, Gpnmb, Gpr107, Grpel2, Gse1, Gstk1, Gys2, H1f0, H6pd, Hadha, Hdhd2,
Herpud1, Hes1, Hes6, Hmgn2, Hmgn3, Hmmr, Hook3, Hyls1, Id2, Ifi27l2a, Ifnar2, Igfbp5, Igll2, Il6r, Il7r, Impa2, Ip6k2, Iqgap3, Irak3, Irf7, Irf9, Isg15, Itga6, Kcne4, Kif20a,
Kif20b, Kif22, Klf10, Klf2, Klf9, Klhl6, Lad1, Cdk1, Lgals3bp, Lgals9, Lgalsl, Lhfpl4, Limk2, Lmnb1, LOC100910424, LOC100911030, LOC102548734, LOC102554078, LOC102555377, LOC102555644, Lpin1, Ly6e, Ly86, Lynx1, Mapk15,
Meg3, Meis1, MFAP1B, Mphosph6, Ms4a6a, E2f2, Mtap, Mtmr6, Mx1, Mx2, Myc, Myo9a, Myzap, N4bp2l1, Naa40, Nampt, Nat10, Ncald, Neb, Nedd9, Nek6, Nherf4, Nim1k, Nlgn3, Nme6,
Noct, Nr0b2, Nr1d1, Nr1d2, Nr1i3, Nrip1, Nuf2, Nusap1, Oaf, Oas1a, Olfml2a, Or1n1, Otub2, Oxct1, P2ry2, Palmd, Paqr8, Pard3, Parp4, Parp9, Pcdh18, Pclaf, Pcmtd2, Pde4b, Pfkp,
Pgghg, Pggt1b, Pgk1, Phf6, Phgdh, Pi4k2a, Pih1d2, Pla2g12a, Plin3, Plscr1, Pmm2, Pnisr, Pnpla3, Polg2, Polr3g, Prc1, Prim1, Prkd2, PRSS43, Prune2, Psip1, Psmb9, Ptprc, Ptpro, Pwwp3a,
Pxmp4, Qrsl1, Rab11a, Rabl2, Rarb, Rbm26, Rbm39, Rbmxl1, Rcan3, Rchy1, Rem1, Rgs16, Rgs3, Rgs8, Rimklb, Rnf125, Rnf40, Rprm, Rps6ka5, Rrm1, RT1-CE1, RT1-CE5, Rt1-ec2, RT1-S3, Saxo4,
Sec24b, Sfrp2, Sgca, Sgk1, Sh2b2, Sh3bp5, Slc12a8, Slc16a6, Slc25a25, Slc43a1, Slc45a4, Slc6a9, Slfn3, Smad7, Smchd1, Sox6, Spc24, Spc25, Srsf1, Srxn1, Stard13, Sting1, Stk38l, Stra6, Susd2,
Tacc3, Tagln2, Tbc1d31, Tbl1xr1, Tbx3, Tcf19, Tektl1, Tfpi, Tfrc, Them4, Tk1, Tle1, Tmcc3, Tmed3, Tmem150c, Tmem179, Tmem198b, Tmem51, Tnfaip2, Tnfaip3, Tnfaip8, Tnfrsf11b, Tnfsf13, Tom1l2, Tomt,
Top2a, Tppp, Trib1, Trib3, Trim59, Trim63, Trub1, Tsc22d1, Tspyl4, Ttc8, Tubb5, Uba7, Ube2c, Uhrf1, Umod, Urad, Usp18, Vnn1, Vopp1, Wbp4, Wdr5b, Wsb1, Xiap, Zbtb38, Zfp280d,
Zfp423, Zfp90, Zmym5
